Gene list: Naproxen_A-427
Species: Homo sapiens
Database: Harmonizome dataset Tahoe Therapeutics Tahoe 100M Perturbation Atlas
Description: Naproxen perturbation in A-427 cell line (Tahoe Therapeutics)
Set type: drug perturbation
Association: gene-drug perturbation associations by differential expression of gene following drug perturbation
Measurement: gene expression by RNA-seq

Increased expression (100):
HSP90AB1, PCBP2, NPM1, HSP90AA1, PDE4D, EEF2, PTMA, VIM, PRRC2C, PDGFC, NAP1L1, TOP2A, SRRM2, ALDH1A1, HNRNPA1, PHLDA1, TUBA1B, HSPA8, WDR43, AKAP12, EIF4B, SMC4, RPL4, RACK1, YBX1,
HMGB2, EEF1G, ENO1, RTN4, ROBO2, NFE2L1, NHSL1, RPL37, NECTIN3, PA2G4, TM4SF1, MTAP, GNAS, EZR, MKI67, DCBLD2, PGAM4, FLNA, EEF1A1, ATL2, KRR1, TPX2, BZW1, CIP2A, LUC7L3,
DNMT1, RPS12, SMCHD1, DNAJC5, AP2M1, TUBA1C, RPS7, CHD1, TOP1, EIF4H, CTNNA1, BRD4, PABPN1, YWHAE, PPP1R15A, RPL14, HNRNPR, ITGB1, RBM25, NACA, KIF18B, EGLN1, CRIM1, ATP13A3, FTH1,
EIF3A, BAZ2A, RPS6, AKT3, SRSF11, RPL34, RPL30, AHNAK, NARS1, SYNCRIP, ANKRD11, RPS27A, NEGR1, FEZ2, CCDC47, CRISPLD1, SSR3, KIF5B, DST, ECT2, SYNE2, MDN1, PPP2R2A, CENPF, YBX3

Decreased expression (100):
- AREG (amphiregulin)
- SEMA3A (semaphorin 3A)
- SLC2A3 (solute carrier family 2 member 3)
- ANXA1 (annexin A1)
- GAPDH (glyceraldehyde-3-phosphate dehydrogenase)
- ERO1A (endoplasmic reticulum oxidoreductase 1 alpha)
- FTL (ferritin light chain)
- USP34 (ubiquitin specific peptidase 34)
- SMURF2 (SMAD specific E3 ubiquitin protein ligase 2)
- DKK1 (dickkopf Wnt signaling pathway inhibitor 1)
- TXNRD1 (thioredoxin reductase 1)
- SLC38A2 (solute carrier family 38 member 2)
- CLTC (clathrin heavy chain)
- MMP12 (matrix metallopeptidase 12)
- HMGA1 (high mobility group AT-hook 1)
- PCDH7 (protocadherin 7)
- NFAT5 (nuclear factor of activated T cells 5)
- BCHE (butyrylcholinesterase)
- GPHN (gephyrin)
- RAB7A (RAB7A, member RAS oncogene family)
- DDIT3 (DNA damage inducible transcript 3)
- BIRC6 (baculoviral IAP repeat containing 6)
- SETD5 (SET domain containing 5)
- ANKRD17 (ankyrin repeat domain 17)
- POTEF (POTE ankyrin domain family member F)
- NABP1 (nucleic acid binding protein 1)
- HSP90B1 (heat shock protein 90 beta family member 1)
- VPS8 (VPS8 subunit of CORVET complex)
- RPL38 (ribosomal protein L38)
- GSK3B (glycogen synthase kinase 3 beta)
- SEMA3C (semaphorin 3C)
- RPL19 (ribosomal protein L19)
- RASAL2 (RAS protein activator like 2)
- CCSER1 (coiled-coil serine rich protein 1)
- CPOX (coproporphyrinogen oxidase)
- GLG1 (golgi glycoprotein 1)
- EHBP1 (EH domain binding protein 1)
- RPS13 (ribosomal protein S13)
- ADGRG6 (adhesion G protein-coupled receptor G6)
- HSPB1 (heat shock protein family B (small) member 1)
- PCNP (PEST proteolytic signal containing nuclear protein)
- MAP1LC3B (microtubule associated protein 1 light chain 3 beta)
- GCG (glucagon)
- RPLP0 (ribosomal protein lateral stalk subunit P0)
- ZNF804A (zinc finger protein 804A)
- TMSB10 (thymosin beta 10)
- ANKHD1 (ankyrin repeat and KH domain containing 1)
- RPL8 (ribosomal protein L8)
- DPYD (dihydropyrimidine dehydrogenase)
- SLC7A11 (solute carrier family 7 member 11)
- EXOC6B (exocyst complex component 6B)
- TBC1D23 (TBC1 domain family member 23)
- ZNF292 (zinc finger protein 292)
- P4HA1 (prolyl 4-hydroxylase subunit alpha 1)
- NEBL (nebulette)
- VDAC1 (voltage dependent anion channel 1)
- TMEM123 (transmembrane protein 123)
- IMMP2L (inner mitochondrial membrane peptidase subunit 2)
- MGAT4C (MGAT4 family member C)
- TASOR2 (transcription activation suppressor family member 2)
- MAP1B (microtubule associated protein 1B)
- PFN1 (profilin 1)
- CCND1 (cyclin D1)
- UHMK1 (U2AF homology motif kinase 1)
- STARD4 (StAR related lipid transfer domain containing 4)
- GFPT1 (glutamine--fructose-6-phosphate transaminase 1)
- TMEM47 (transmembrane protein 47)
- ACTR2 (actin related protein 2)
- TTC3 (tetratricopeptide repeat domain 3)
- RPS2 (ribosomal protein S2)
- AFF4 (ALF transcription elongation factor 4)
- NDUFV2 (NADH:ubiquinone oxidoreductase core subunit V2)
- ELP4 (elongator acetyltransferase complex subunit 4)
- U2SURP (U2 snRNP associated SURP domain containing)
- IGF2BP3 (insulin like growth factor 2 mRNA binding protein 3)
- RNF13 (ring finger protein 13)
- NF1 (neurofibromin 1)
- RAI14 (retinoic acid induced 14)
- NKTR (natural killer cell triggering receptor)
- COPB2 (coat protein complex I subunit beta 2)
- CSNK1A1 (casein kinase 1 alpha 1)
- PIK3CA (phosphatidylinositol-4,5-bisphosphate 3-kinase catalytic subunit alpha)
- RABGAP1L (RAB GTPase activating protein 1 like)
- PIK3C2A (phosphatidylinositol-4-phosphate 3-kinase catalytic subunit type 2 alpha)
- IL6ST (interleukin 6 cytokine family signal transducer)
- MDM2 (MDM2 proto-oncogene)
- BCAS3 (BCAS3 microtubule associated cell migration factor)
- ASTN2 (astrotactin 2)
- SPAG9 (sperm associated antigen 9)
- RTN3 (reticulon 3)
- HACD2 (3-hydroxyacyl-CoA dehydratase 2)
- ZNF652 (zinc finger protein 652)
- ANKRD12 (ankyrin repeat domain 12)
- BMPR2 (bone morphogenetic protein receptor type 2)
- RALGPS2 (Ral GEF with PH domain and SH3 binding motif 2)
- P4HB (prolyl 4-hydroxylase subunit beta)
- UAP1 (UDP-N-acetylglucosamine pyrophosphorylase 1)
- ARL15 (ARF like GTPase 15)
- NLGN1 (neuroligin 1)
- KCNQ5 (potassium voltage-gated channel subfamily Q member 5)
